Gene set: SGTA
Species: Homo sapiens
Database: Harmonizome dataset CM4AI KOLF21J CRISPRi Gene Perturbation Atlas
Description: small glutamine-rich tetratricopeptide repeat (TPR)-containing, alpha. This gene encodes a protein which is capable of interacting with the major nonstructural protein of parvovirus H-1 and 70-kDa heat shock cognate protein; however, its function is not known. Since this transcript is expressed ubiquitously in various tissues, this protein may serve a housekeeping function. [provided by RefSeq, Jul 2008] (NCBI Entrez Gene Database, 6449)
Set type: gene perturbation
Association: gene-gene perturbation associations by differential expression of gene A following perturbation of gene B
Measurement: gene expression by RNA-seq

Increased expression (197):
FAM153A, GOLGA6C, CRHR1, ERMN, OSTN, BTC, STARD6, RHAG, GLP2R, NOX3, CLRN1, SERPINA11, PSORS1C2, NDRG1, SLC22A14, ZFP92, OR13G1, REELD1, H3C14, ANXA10, CHRNA10, DNAH2, ITGAL, LRRC8C-DT, LCN15,
EMCN, SGCA, MATN2, LGR5, RGS9BP, CCR7, MMP28, GPR52, VCX2, AGTR1, TM4SF20, TMPRSS11F, OR4F17, ACVRL1, CSNK2A2IP, SFTPB, C11orf87, PAX8, SLC25A41, CLEC19A, DIO3, NDST4, TRIM10, TTLL8, PRELP,
TRPV6, TMEM71, SLC26A9, ACTL10, PTPRC, TMEM40, TRIM31, CYP2C8, APOBEC3H, MGAT4D, MYH1, C3AR1, SLC7A13, ANGPTL8, PLAAT4, DNAAF8, CPHXL, INSYN1, CFAP97D2, CIMAP1D, ANKRD42-DT, IMPG2, GATA1, VIT, MAGEB2,
TNFRSF17, AXDND1, OR8D4, MEIOSIN, CATSPER3, MSX1, TACSTD2, TLR7, TBX3, KLRF1, PLEK2, GDF6, UGT2A1, CNTN6, LITAFD, ITGA8, ENTPD3, ADAM7, CAMK2A, TAS2R50, CSTA, SRRM5, ITGBL1, GAL3ST2, RSPH10B,
NPIPB15, TCF21, PRSS57, ACSM1, TMIGD3, MAEL, POTEI, DRD2, DRD5, BCL2A1, GOLGA8N, GBX2, CASQ1, GPR146, IGIP, RGS8, CD27, SPEF1, C8G, UTS2R, MUC7, KLK15, HELT, DNTT, IL40,
ITPKA, TMEM52B, IRX4, MS4A12, CCNO, OXER1, CDCP2, NR2F1, ANGPTL6, ADAM20, THEM5, CLEC2A, NPC1L1, PITX2, TAS2R13, CHRNB3, ATP6V0D2, GJA9, TGM4, GAD2, SPAG6, PGM5, FAM222A, YIPF3, ARAP1,
NDUFS6, WASHC1, KLC1, LPIN3, MORC3, ARHGEF6, DBT, MKRN1, IDH2, TGFB3, PHF7, PTP4A3, BUD23, LAMP5, FXYD2, SEL1L2, LYSET, GPR39, BRICD5, PPP4R1, H2BC26, FSCN3, TSGA10IP, SLC10A1, SCUBE2,
CRAMP1, NCSTN, ARMC7, SENP3, EXOSC1, PANK2, PIAS3, ESCO2, DALRD3, UBAP1, LDHA, VAV3, PCBP3, ARL8B, THG1L, UPP1, RUNDC1, CIMAP3, SPSB1, MB21D2, HNRNPH1, ZBTB9

Decreased expression (89):
WDR93 STXBP6 PCBD1 CEP44 DNAAF11 ZNF534 SFXN3 RUFY4 GMNC MUSK RNF222 FLI1 TRIM74 TMIE RGL4 ADAMTSL5 AGT SP6 LRRC63 C1orf146 STAB1 C17orf107 MZB1 PCDHB9 PLEKHN1
UGT1A8 LURAP1L RTL9 PGC PRRT4 ZNF703 IQUB TMTC2 CYB5R5 WIZ TOMM34 NSUN2 RBM14 WDR88 MBTPS2 GTF3C6 DSCC1 GNG2 GLB1L2 LIME1 SAC3D1 VWA5B1 FBRSL1 MCAT NTMT2
LEKR1 RASSF10 SYCP3 TXNL4B SCRIB IL12RB2 LCP2 PODNL1 TMEM236 KIF24 GRM7 IDO2 ARHGEF3 ME3 SLC1A4 HIBCH ACOX1 ZDHHC18 GPC5 FGFR1 ACSBG2 SP140L GNL3L CREB3L4 RADIL
ERCC8 OSBPL11 GAS7 NQO1 RUNX1 EML6 SLC12A8 NDUFA11 LSG1 DDX60 DHPS RPAP1 CSRNP3 RPL22L1
